Aged Astrocyte-Enriched Genes In Mouse Cortex PMID23954174
Mus musculus, Enrichr library HDSigDB Mouse 2021

Study: PMID:23954174
Set type: gene signatures collected for Huntington's disease research
Resource: https://www.hdinhd.org/

Genes (300):
Acsl3, Elf1, Gnpnat1, Atp1a1, Mocos, Tmtc2, Cdkn1b, Ubn2, Snrpc, Ube2k, Exoc3l4, Ftsj1, Zc3h8, Zfp36l1, Psme2, Rpe65, Rps2, Fpgt, S100a10, Zcrb1, Oas2, Phf14, St3gal6, Copz2, Psma4,
Birc2, Ncoa6, Ifih1, Lims2, Ddrgk1, Gtpbp4, Cnot12, Sdc3, Rora, Dcun1d4, Mbd6, Eva1c, Itpr3, Anxa11, Map3k2, Rab11fip5, Itpr1, Mapt, Thra, Batf2, Hfe, Sertad2, Zswim9, Xxylt1, Mical2,
Cd99, Vtn, Abhd14b, Fmr1, Arid5a, Cobll1, Tns2, Txlnb, Cetn3, Btg3, Atad2b, Slc25a46, Extl3, Klf7, Gramd1a, Atf5, Anxa3, Serinc3, Dcaf13, Inafm1, Fhdc1, Tmed5, Brd4, Rab11a, Pmaip1,
Tbx2, Gnl3, Wdr37, Trim39, Commd1, Pde12, Pls3, Plcd3, Tlk1, Foxp1, Cttnbp2nl, Crlf2, Tle3, Sipa1, Map3k1, Setbp1, Klf6, Rap1b, Cbx6, Asap1, Klhl18, Agfg1, Mrs2, Slc35g2, Rmi1,
Spry1, Pnpla2, Hnrnpa2b1, Sfpq, Atp1b2, Polr1e, Parp14, Ddc, Nkd2, mt-Atp8, Rhou, Bud23, Rufy2, Sec24b, Arid1a, Rnf215, Rpl5, Tut4, Sptan1, Esr2, Tlr3, Sesn1, Bin1, Pcdhb18, Gopc,
Cdc42, Ep400, Kdm5a, Pfdn1, Ankhd1, Pphln1, Ppm1k, Pds5a, Gca, Pex14, Tsg101, Gorasp1, Ddx55, Cd82, Nrp1, Maea, Necap1, Jak2, Bfar, Pla2g4a, St8sia4, Efemp1, Ttc23, Cwc15, Lypla1,
Dgka, Med23, Ap4s1, Rbm15b, Mcee, Wac, Cc2d2a, Rapgef5, Rps6, Swt1, Fgd4, Itsn2, Caprin1, Timeless, Dclre1c, Pik3c2a, Chst8, Ikzf5, Kctd11, Bcan, Gtf2f1, Foxo6, Psmb10, Cd2ap, Sec61a2,
Aasdhppt, Dhx15, Coa6, Zrsr2-ps1, Akap8, Nae1, Tiparp, Nat10, Mterf4, Tpsb2, Rybp, Hs3st3a1, Rps6kb1, Cd34, Nsmce2, Tbc1d2, Mboat2, Ppcs, Riok1, Tceal9, Pisd, Tars2, Rpl17, Cpeb3, Gas5,
Acot10, Il27, Gemin4, Dynlt3, Ago1, Rassf1, Slc67a1, Eef1a1, Psma6, Abcb4, Znhit3, Fkbp7, Gbp2b, Mlycd, Fes, Bahd1, Serbp1, Ppp3cb, Mydgf, Cfhr4, Nktr, Gfra2, Ndufaf1, Tnfaip1, Tbkbp1,
Rpl35rt, Xpo1, Cd80, Fam171a1, Taf1d, Alpl, Slc6a8, Sipa1l1, Zfpm1, Dnase1l2, Smim31, Ppp1r12a, Pcdhb13, Abi1, Ephx1, Spaca6, Ktn1, Cwc22rt1, Prickle1, Arhgdib, Tab2, Gon4l, Rin2, Scarb1, Rmdn1,
Zc3h7a, Abhd6, Ppil1, Tor2a, Serpine2, Ltbr, B2m, Zbtb38, Chd2, Poglut2, Dkk3, Rheb, Baz2a, Hbs1l, Bms1, Mrpl32, B3gnt2, Selenop, Myo1c, Sec61a1, Psmb9, Gclm, Mrps14, Mterf3, Papola,
Gtf2a2, Nr1d2, Mrps35, Ube2b, Foxn3, Gulp1, Kpna4, Fmnl3, mt-Nd2, Rec8, Yy1, Tpr, Thsd7a, Sema7a, Ecscr, Ndufv2, Cp, Crim1, Diaph2, Parp10, Otud4, Ric8a, Macf1, Parp4, Slco1c1
